Gene list: MLLT11
Species: Homo sapiens
Database: Harmonizome dataset CM4AI KOLF21J CRISPRi Gene Perturbation Atlas
Description: myeloid/lymphoid or mixed-lineage leukemia (trithorax homolog, Drosophila); translocated to, 11. The gene variously symbolized ALL1, HRX, or MLL located on 11q23 has been demonstrated to be fused with a number of translocation partners in cases of leukemia. t(1;11)(q21;q23) translocations that fused the MLL gene to a gene on chromosomal band 1q21 in 2 infants with acute myelomonocytic leukemia have been demonstrated. The N-terminal portion of the MLL gene is critical for leukemogenesis in translocations involving band 11q23. This gene encodes 90 amino acids. It was found to be highly expressed in the thymus but not in peripheral lymphoid tissues. In contrast to its restricted distribution in normal hematopoietic tissue, this gene was expressed in all leukemic cell lines tested. [provided by RefSeq, Jul 2008] (NCBI Entrez Gene Database, 10962)
Set type: gene perturbation
Association: gene-gene perturbation associations by differential expression of gene A following perturbation of gene B
Measurement: gene expression by RNA-seq

Increased expression (251):
CHRNG, SCNN1G, MUSK, CMBL, GPR21, ARSA, ARHGEF15, C11orf87, BIRC3, UBE2U, RAPSN, PCDH8, ARHGAP36, KCNJ8, UCP3, AKR7L, ZNF492, COLEC10, GPR55, NANOS3, MAGEA4, GFRA3, WNT3A, PKP1, PNMA5,
PKD1L1, TDRD6, RGPD4, KCNE2, LHX1, RNASE9, WAS, FAM81B, CYP4B1, DHRS2, TPH1, EBI3, GRM6, NRSN1, OR5A1, TLDC2, TDO2, SLC22A7, F2, GNRHR, TBATA, ATOH8, TAS2R19, PRDM16, SULT6B1,
VCX, IKZF3, ETV7, SLC22A9, EYA4, TNFRSF13B, SPMAP1, KRT80, FMO2, TBC1D3L, MYZAP, PROZ, MYPN, PCP4L1, HTR3E, GATA4, MS4A3, MS4A5, CAPN9, TNFRSF11B, NIN, CIMAP2, OR56B2, THSD8, CSP2,
UBE2L5, TEKTIP1, FLACC1, KASH5, SEPTIN14, ERVW-1, ALDOB, LTB, TMEM119, COX8C, PCDHA7, TMEM229A, ELAVL4, DDX43, PLCXD3, DPF3, RAET1E, FABP9, GPR75, SLFN11, ZACN, MTNR1B, DEFB1, PTGDR2, WNT9B,
NPIPB7, CCR7, GJD2, CFAP45, BHLHA9, AWAT1, TLR7, C1orf162, NPIPB9, C10orf67, SRMS, DES, CYP1A2, BPIFB1, ADAM2, SH2D4B, PSKH2, CCDC27, SHISA8, P2RY11, COX7B2, CHSY3, RGCC, MCCD1, CXCR6,
MBOAT4, LRCOL1, EBF3, ACOX2, KCNK7, BRDT, CNTF, DNAH12, RAD51AP2, BTNL3, AQP4, EMILIN1, KL, DCDC2B, SOSTDC1, DND1, MYH7B, HMGB4, KCTD19, EFCAB12, PCDHAC1, LAMB3, PCDH20, GBX1, SLC17A1,
NT5C1B, SDS, IGF2, MDGA1, SERPINI2, PTPN22, KLK15, VSTM1, CEL, CFAP61, TF, AGAP2, B4GALNT1, LY6G6C, ZC2HC1B, KCTD4, AMDHD1, SPNS3, ALLC, GPNMB, SYTL3, ABCD1, A1CF, CD8B, PATE2,
MMP19, CLNK, OXER1, CD38, RDH16, APOA5, CLEC2B, NRGN, ICAM2, DKK2, LPA, OR14A2, ANPEP, SFN, CARD6, TMIGD3, PIK3C2G, NUTM2G, MAPK11, MST1, ABCA13, NTSR1, PRSS51, AOC3, CELA2B,
SERPIND1, ACKR3, AGK, CNR1, KLF11, ACAD10, SPPL3, SPTLC3, MAP4K3, ARHGEF10, BMP7, KCNK5, LY6K, GRIPAP1, ZCCHC4, ATP2C1, IZUMO1, KISS1, NTRK3, MED26, CCDC81, SLC45A4, NUDT17, PLCD4, PLK3,
COP1, PPP2R3B, TMED7, C6orf89, SOD1, DLG3, RFX1, MAP3K13, KCNIP2, TPRN, CCNL2, CNOT12, CHD7, PPP1R16A, GGCT, MED16, PPIH, BCLAF1, MCUR1, ITM2C, ERC1, COPZ1, TSPAN12, MAPK9, INTS15,
USP45

Decreased expression (89):
- NPIPA6 (nuclear pore complex interacting protein family, member A6)
- CYTIP (cytohesin 1 interacting protein)
- IQCC (IQ motif containing C)
- F7 (coagulation factor VII)
- ZSCAN22 (zinc finger and SCAN domain containing 22)
- IFI6 (interferon alpha inducible protein 6)
- CRYGB (crystallin gamma B)
- LHX6 (LIM homeobox 6)
- ID4 (inhibitor of DNA binding 4)
- APLP1 (amyloid beta precursor like protein 1)
- TRAM1L1 (translocation associated membrane protein 1 like 1)
- NME5 (NME/NM23 family member 5)
- CYP4Z1 (cytochrome P450 family 4 subfamily Z member 1)
- ACTG2 (actin gamma 2, smooth muscle)
- CTRL (chymotrypsin like)
- GBGT1 (globoside alpha-1,3-N-acetylgalactosaminyltransferase 1 (FORS blood group))
- FASTKD3 (FASTK mitochondrial RNA regulator 3)
- SAMD14 (sterile alpha motif domain containing 14)
- CEP131 (centrosomal protein 131)
- TBX6 (T-box transcription factor 6)
- S1PR5 (sphingosine-1-phosphate receptor 5)
- HCN2 (hyperpolarization activated cyclic nucleotide gated potassium and sodium channel 2)
- ACTL8 (actin like 8)
- ENPP4 (ectonucleotide pyrophosphatase/phosphodiesterase 4)
- EQTN (equatorin)
- ADAMTS5 (ADAM metallopeptidase with thrombospondin type 1 motif 5)
- SACK1A (scaffolding CK1 anchoring protein A)
- CMTM8 (CKLF like MARVEL transmembrane domain containing 8)
- DCAF12L1 (DDB1 and CUL4 associated factor 12 like 1)
- PCDHGA8 (protocadherin gamma subfamily A, 8)
- AFAP1L1 (actin filament associated protein 1 like 1)
- SBSPON (somatomedin B and thrombospondin type 1 domain containing)
- IRGM (immunity related GTPase M)
- TFAP2C (transcription factor AP-2 gamma)
- KCTD18 (potassium channel tetramerization domain containing 18)
- HSD11B1 (hydroxysteroid 11-beta dehydrogenase 1)
- UNC45A (unc-45 myosin chaperone A)
- ACTRT3 (actin related protein T3)
- PDHX (pyruvate dehydrogenase complex component X)
- PPP1R9B (protein phosphatase 1 regulatory subunit 9B)
- KLRB1 (killer cell lectin like receptor B1)
- RHBDF1 (rhomboid 5 homolog 1)
- KCTD21 (potassium channel tetramerization domain containing 21)
- TM6SF1 (transmembrane 6 superfamily member 1)
- GAS2 (growth arrest specific 2)
- CSTB (cystatin B)
- NUDT16 (nudix hydrolase 16)
- RADX (RPA1 related single stranded DNA binding protein, X-linked)
- CYP4X1 (cytochrome P450 family 4 subfamily X member 1)
- SULT1C4 (sulfotransferase family 1C member 4)
- H2AC7 (H2A clustered histone 7)
- GPR155 (G protein-coupled receptor 155)
- ADORA2A (adenosine A2a receptor)
- CCBE1 (collagen and calcium binding EGF domains 1)
- PHYH (phytanoyl-CoA 2-hydroxylase)
- MXD1 (MAX dimerization protein 1)
- DHX34 (DExH-box helicase 34)
- GALNT13 (polypeptide N-acetylgalactosaminyltransferase 13)
- SGCB (sarcoglycan beta)
- TAOK3 (TAO kinase 3)
- SHISA6 (shisa family member 6)
- ASIC1 (acid sensing ion channel subunit 1)
- F12 (coagulation factor XII)
- E2F5 (E2F transcription factor 5)
- PLAC1 (placenta associated 1)
- JMJD7 (jumonji domain containing 7)
- TMEM179B (transmembrane protein 179B)
- ESYT2 (extended synaptotagmin 2)
- VSNL1 (visinin like 1)
- PARD3 (par-3 family cell polarity regulator)
- NUP188 (nucleoporin 188)
- NDUFS3 (NADH:ubiquinone oxidoreductase core subunit S3)
- EDRF1 (erythroid differentiation regulatory factor 1)
- GBF1 (golgi brefeldin A resistant guanine nucleotide exchange factor 1)
- PREB (prolactin regulatory element binding)
- BLVRB (biliverdin reductase B)
- ZNF420 (zinc finger protein 420)
- MMACHC (metabolism of cobalamin associated C)
- GTF3C5 (general transcription factor IIIC subunit 5)
- SS18L2 (SS18 like 2)
- HPN (hepsin)
- RNASEH2A (ribonuclease H2 subunit A)
- HSPA1A (heat shock protein family A (Hsp70) member 1A)
- NDUFAF8 (NADH:ubiquinone oxidoreductase complex assembly factor 8)
- GNPTG (N-acetylglucosamine-1-phosphate transferase subunit gamma)
- NBPF19 (NBPF member 19)
- TET3 (tet methylcytosine dioxygenase 3)
- PREPL (prolyl endopeptidase like)
- RREB1 (ras responsive element binding protein 1)
